BRD-K76612659
Homo sapiens, Harmonizome dataset LINCS L1000 CMAP Chemical Perturbation Consensus Signatures

Set type: small molecule perturbation
Association: gene-small molecule associations by differential expression of gene following small molecule perturbation
Measurement: gene expression by L1000 assay

Increased expression (10):
- XIC (X chromosome inactivation center)
- SEMA6C (semaphorin 6C)
- MYO7A (myosin VIIA)
- MLXIPL (MLX interacting protein like)
- DCAF6 (DDB1 and CUL4 associated factor 6)
- OPTN (optineurin)
- TNFRSF11A (TNF receptor superfamily member 11a)
- NKX6-1 (NK6 homeobox 1)
- ACOT9 (acyl-CoA thioesterase 9)
- TMEM132A (transmembrane protein 132A)

Decreased expression (15):
RPS4Y1, CDC20, FGF4, EIF1AY, PAFAH2, C11orf71, SHROOM2, RPS14, KDM5D, OLAH, BTK, BID, RUVBL1, PPIH, TRHDE
